ARID3A KD MOUSE GSE56853 CREEDSID GENE 1337 DOWN
Mus musculus (genes given as human orthologs), ChEA3 benchmark signatures

Content: genes that go down after a single transcription factor is knocked out, knocked down or overexpressed (GEO study)

Genes (192):
AARD, ACYP2, ADIPOQ, AFF4, ALDH1B1, ALG13, AMPD2, AOAH, ARID3A, BAG5, BCL11A, BUD31, CACHD1, CCDC106, CCND1, CCND2, CCNE1, CCNJ, CDC42SE1, CDH2, CFL2, CHAC1, CLNK, COPS8, CRMP1,
CRTAP, CRYBG3, CYB5R4, DBP, DDX3Y, DDX51, DHRS4, DIDO1, DMRT1, DNAJA1, DNAJC30, DNMT3A, DPPA2, DUSP6, EGR1, EME1, EN2, ENO3, EPAS1, ETV1, ETV6, EXT1, FBLIM1, FGF17, FGF18,
FHOD3, FIZ1, FJX1, FKBPL, FST, GAP43, GBX2, GLI1, GMPPB, GNAT2, GPATCH4, GPT2, GRIPAP1, GTF3C6, HGH1, HMCES, HMGA2, HSPH1, ID1, ID3, IFFO2, IFT22, IFT70B, IMPACT, INA,
INO80C, INO80E, INTS6, IRGM, KIFC3, KIN, LCK, LCMT2, LENG1, LMO4, LPAR4, LRP2, LRRC14, LUC7L, LUC7L3, MAP2K5, MARCKS, MAT2A, MCF2, MEST, MIA, MIDN, MRM2, MSANTD2, MSRB2,
MYADM, MYC, MYL11, MYO10, MYRF, NAB2, NAP1L2, NEFH, NEFL, NFKBIE, NOTUM, NQO1, NR0B1, NSMAF, NTN1, NUBP2, P3H4, PALM2AKAP2, PCBP4, PDGFC, PES1, PFN2, PIM2, PLEKHF1, PMM2,
PNP, POU3F1, PPP1R11, PPP1R18, PPP2R5A, PRKCA, PRMT6, PRR3, PTCH2, QSER1, RAP1B, RASA2, RCCD1, RIMS2, RRP7A, RRP8, SALL2, SFMBT2, SGK2, SH3GL2, SHE, SHF, SHISA2, SINHCAF, SIRT1,
SIX1, SLC27A2, SLC4A2, SLC6A15, SLC7A3, SLC7A7, SOX11, SPIC, SPSB4, SPTA1, STK11IP, STK16, STMN3, TBCC, TCEAL8, TDRD3, TENM4, TIA1, TIMCC, TMEM42, TNFSF11, TOE1, TRAPPC13, TRH, TRIM2,
TRIM39, TTN, TTPA, UBALD1, UBE2J1, UBXN2B, VPS52, WSB1, ZBTB12, ZBTB22, ZBTB37, ZBTB45, ZFP90, ZGPAT, ZIC2, ZIC5, ZNHIT2
